Capivasertib_CHP-212
Homo sapiens, Harmonizome dataset Tahoe Therapeutics Tahoe 100M Perturbation Atlas

Capivasertib perturbation in CHP-212 cell line (Tahoe Therapeutics)

Set type: drug perturbation
Association: gene-drug perturbation associations by differential expression of gene following drug perturbation
Measurement: gene expression by RNA-seq

Increased expression (100):
- VCL (vinculin)
- TLE4 (TLE family member 4, transcriptional corepressor)
- ZSWIM6 (zinc finger SWIM-type containing 6)
- LGR5 (leucine rich repeat containing G protein-coupled receptor 5)
- FNDC3B (fibronectin type III domain containing 3B)
- FAM13A (family with sequence similarity 13 member A)
- HIVEP2 (HIVEP zinc finger 2)
- HELZ (helicase with zinc finger)
- CD55 (CD55 molecule (Cromer blood group))
- ITPRID2 (ITPR interacting domain containing 2)
- ARID5B (AT-rich interaction domain 5B)
- DSCAM (DS cell adhesion molecule)
- NRIP1 (nuclear receptor interacting protein 1)
- MEIS2 (Meis homeobox 2)
- NR4A3 (nuclear receptor subfamily 4 group A member 3)
- ARIH1 (ariadne RBR E3 ubiquitin protein ligase 1)
- EXT1 (exostosin glycosyltransferase 1)
- VMP1 (vacuole membrane protein 1)
- PPM1D (protein phosphatase, Mg2+/Mn2+ dependent 1D)
- PLAT (plasminogen activator, tissue type)
- MED13 (mediator complex subunit 13)
- GLCCI1 (glucocorticoid induced 1)
- STAT3 (signal transducer and activator of transcription 3)
- OGA (O-GlcNAcase)
- FBXL20 (F-box and leucine rich repeat protein 20)
- GBE1 (1,4-alpha-glucan branching enzyme 1)
- ADGRG6 (adhesion G protein-coupled receptor G6)
- ADARB1 (adenosine deaminase RNA specific B1)
- HIF1A (hypoxia inducible factor 1 subunit alpha)
- LPIN1 (lipin 1)
- TIMP2 (TIMP metallopeptidase inhibitor 2)
- GOLGA4 (golgin A4)
- FERMT2 (FERM domain containing kindlin 2)
- ZMIZ1 (zinc finger MIZ-type containing 1)
- KLF7 (KLF transcription factor 7)
- FNDC3A (fibronectin type III domain containing 3A)
- TENT5A (terminal nucleotidyltransferase 5A)
- SMAD3 (SMAD family member 3)
- PFKFB4 (6-phosphofructo-2-kinase/fructose-2,6-biphosphatase 4)
- STK38L (serine/threonine kinase 38 like)
- PSD3 (pleckstrin and Sec7 domain containing 3)
- FNBP1 (formin binding protein 1)
- ELL2 (elongation factor for RNA polymerase II 2)
- MEF2A (myocyte enhancer factor 2A)
- ITPKB (inositol-trisphosphate 3-kinase B)
- PDE10A (phosphodiesterase 10A)
- HMGB2 (high mobility group box 2)
- ZFC3H1 (zinc finger C3H1-type containing)
- ZNF638 (zinc finger protein 638)
- STRN3 (striatin 3)
- INTS6 (integrator complex subunit 6)
- KDM4C (lysine demethylase 4C)
- CTNND1 (catenin delta 1)
- SYNPO2 (synaptopodin 2)
- FLNB (filamin B)
- PUM2 (pumilio RNA binding family member 2)
- ACSL3 (acyl-CoA synthetase long chain family member 3)
- SPTBN1 (spectrin beta, non-erythrocytic 1)
- PPP6R3 (protein phosphatase 6 regulatory subunit 3)
- MBD5 (methyl-CpG binding domain protein 5)
- RNF150 (ring finger protein 150)
- STARD4 (StAR related lipid transfer domain containing 4)
- COPA (coat protein complex I subunit alpha)
- PICALM (phosphatidylinositol binding clathrin assembly protein)
- KDM3A (lysine demethylase 3A)
- UBE2D3 (ubiquitin conjugating enzyme E2 D3)
- MARK3 (microtubule affinity regulating kinase 3)
- JMJD1C (jumonji domain containing 1C)
- MBNL1 (muscleblind like splicing regulator 1)
- PDLIM5 (PDZ and LIM domain 5)
- CDH10 (cadherin 10)
- SREBF2 (sterol regulatory element binding transcription factor 2)
- ATP1B3 (ATPase Na+/K+ transporting subunit beta 3)
- SSBP2 (single stranded DNA binding protein 2)
- SNAP25 (synaptosome associated protein 25)
- NFAT5 (nuclear factor of activated T cells 5)
- AKT3 (AKT serine/threonine kinase 3)
- ASCC3 (activating signal cointegrator 1 complex subunit 3)
- WAC (WW domain containing adaptor with coiled-coil)
- HOMER1 (homer scaffold protein 1)
- SIK3 (SIK family kinase 3)
- SOX9 (SRY-box transcription factor 9)
- TPST1 (tyrosylprotein sulfotransferase 1)
- ACTR3 (actin related protein 3)
- ZNF292 (zinc finger protein 292)
- FOXO3 (forkhead box O3)
- CUL3 (cullin 3)
- TPR (translocated promoter region, nuclear basket protein)
- KMT2C (lysine methyltransferase 2C)
- OGT (O-linked N-acetylglucosamine (GlcNAc) transferase)
- NPEPPS (aminopeptidase puromycin sensitive)
- DHX15 (DEAH-box helicase 15)
- ESYT2 (extended synaptotagmin 2)
- ETNK1 (ethanolamine kinase 1)
- TCF7L2 (transcription factor 7 like 2)
- FHL2 (four and a half LIM domains 2)
- FRYL (FRY like transcription coactivator)
- RAP1B (RAP1B, member of RAS oncogene family)
- DTNA (dystrobrevin alpha)
- EIF2AK3 (eukaryotic translation initiation factor 2 alpha kinase 3)

Decreased expression (100):
- DDX1 (DEAD-box helicase 1)
- IGF2 (insulin like growth factor 2)
- NALF1 (NALCN channel auxiliary factor 1)
- LSAMP (limbic system associated membrane protein)
- VIM (vimentin)
- PTMA (prothymosin alpha)
- GAPDH (glyceraldehyde-3-phosphate dehydrogenase)
- SYT1 (synaptotagmin 1)
- TMSB10 (thymosin beta 10)
- RPL23 (ribosomal protein L23)
- LINGO2 (leucine rich repeat and Ig domain containing 2)
- NCAM2 (neural cell adhesion molecule 2)
- PTPRD (protein tyrosine phosphatase receptor type D)
- RPL34 (ribosomal protein L34)
- FTL (ferritin light chain)
- RPS6 (ribosomal protein S6)
- RPLP1 (ribosomal protein lateral stalk subunit P1)
- GULP1 (GULP PTB domain containing engulfment adaptor 1)
- HSP90AB1 (heat shock protein 90 alpha family class B member 1)
- RPL35A (ribosomal protein L35a)
- CADM2 (cell adhesion molecule 2)
- HSP90B1 (heat shock protein 90 beta family member 1)
- ZNF804A (zinc finger protein 804A)
- ACTG1 (actin gamma 1)
- UNC5C (unc-5 netrin receptor C)
- AKAP12 (A-kinase anchoring protein 12)
- NDRG1 (N-myc downstream regulated 1)
- BPTF (bromodomain PHD finger transcription factor)
- NRG1 (neuregulin 1)
- TPT1 (tumor protein, translationally-controlled 1)
- RPL19 (ribosomal protein L19)
- BMPR2 (bone morphogenetic protein receptor type 2)
- ST6GALNAC3 (ST6 N-acetylgalactosaminide alpha-2,6-sialyltransferase 3)
- RPS14 (ribosomal protein S14)
- MAP1B (microtubule associated protein 1B)
- SMARCC1 (SWI/SNF related BAF chromatin remodeling complex subunit C1)
- RPS19 (ribosomal protein S19)
- CRH (corticotropin releasing hormone)
- FMN1 (formin 1)
- IGFBP3 (insulin like growth factor binding protein 3)
- LRFN5 (leucine rich repeat and fibronectin type III domain containing 5)
- IFI16 (interferon gamma inducible protein 16)
- ANK3 (ankyrin 3)
- VDAC1 (voltage dependent anion channel 1)
- SOX4 (SRY-box transcription factor 4)
- CPED1 (cadherin like and PC-esterase domain containing 1)
- B2M (beta-2-microglobulin)
- RPS27 (ribosomal protein S27)
- LOC102724023 (glutamine amidotransferase class 1 domain containing 3B)
- BCAT1 (branched chain amino acid transaminase 1)
- PABPC1 (poly(A) binding protein cytoplasmic 1)
- S100A9 (S100 calcium binding protein A9)
- RPL12 (ribosomal protein L12)
- SLC39A11 (solute carrier family 39 member 11)
- RACK1 (receptor for activated C kinase 1)
- PLCB1 (phospholipase C beta 1)
- NREP (neuronal regeneration related protein)
- RHOBTB3 (Rho related BTB domain containing 3)
- EEF1D (eukaryotic translation elongation factor 1 delta)
- TRIO (trio Rho guanine nucleotide exchange factor)
- RPS8 (ribosomal protein S8)
- IL1RAPL1 (interleukin 1 receptor accessory protein like 1)
- RPL31 (ribosomal protein L31)
- ZC3HAV1 (zinc finger CCCH-type containing, antiviral 1)
- COL1A1 (collagen type I alpha 1 chain)
- KTN1 (kinectin 1)
- MARCKS (myristoylated alanine rich protein kinase C substrate)
- KPNB1 (karyopherin subunit beta 1)
- ENO1 (enolase 1)
- BICD1 (BICD cargo adaptor 1)
- RPS23 (ribosomal protein S23)
- SPAG16 (sperm associated antigen 16)
- TOMM20 (translocase of outer mitochondrial membrane 20)
- COL3A1 (collagen type III alpha 1 chain)
- IMMP2L (inner mitochondrial membrane peptidase subunit 2)
- RPL18 (ribosomal protein L18)
- RBMS3 (RNA binding motif single stranded interacting protein 3)
- POTEF (POTE ankyrin domain family member F)
- HSPD1 (heat shock protein family D (Hsp60) member 1)
- RPS20 (ribosomal protein S20)
- PALM2AKAP2 (PALM2 and AKAP2 fusion)
- CCND1 (cyclin D1)
- SP100 (SP100 nuclear body protein)
- ANTXR1 (ANTXR cell adhesion molecule 1)
- DNM3 (dynamin 3)
- EGR1 (early growth response 1)
- TRIM24 (tripartite motif containing 24)
- RPL7 (ribosomal protein L7)
- FN1 (fibronectin 1)
- DLC1 (DLC1 Rho GTPase activating protein)
- RIGI (RNA sensor RIG-I)
- RPL38 (ribosomal protein L38)
- IER3 (immediate early response 3)
- RPS17 (ribosomal protein S17)
- GNAS (GNAS complex locus)
- HSP90AA1 (heat shock protein 90 alpha family class A member 1)
- LRBA (LPS responsive beige-like anchor protein)
- NUCKS1 (nuclear casein kinase and cyclin dependent kinase substrate 1)
- RPL39 (ribosomal protein L39)
- LIMCH1 (LIM and calponin homology domains 1)
